LNX2
Homo sapiens, Harmonizome dataset CM4AI KOLF21J CRISPRi Gene Perturbation Atlas

ligand of numb-protein X 2.  (NCBI Entrez Gene Database, 222484)

Set type: gene perturbation
Association: gene-gene perturbation associations by differential expression of gene A following perturbation of gene B
Measurement: gene expression by RNA-seq

Increased expression (293):
SLC15A5, ST6GALNAC2, PLAC8, GREM2, GDPD3, CA3, DUSP26, GPR171, PAQR6, TNS2, TICAM1, ASB18, HYAL3, KLF9, SMIM24, MYPOP, ADGRD1, PARP10, TMPRSS11E, PNMA6F, NWD2, GRK7, GJC3, ATP5MGL, CDH22,
FAM89A, C19orf85, TMEM154, MYL5, CARD18, PKD1L1, SPINK6, CARD14, UPB1, IQCE, ADCK5, SERPINE1, ACTG2, ENTHD1, HORMAD1, BTK, MAGEA4, VWA5B1, DUXB, ROBO4, GLUD2, PKP1, SSTR1, FCGBP, GJB1,
C1orf146, OR1L6, CD164L2, SPNS2, RLN1, C8orf74, YY2, ACOT12, MYO1A, AIPL1, GSG1, TAMALIN, ZNF792, XKR9, ADAM33, SULT1A3, MEI1, NCCRP1, GYPB, ADAD2, FBLN5, FBLN7, TRPV5, ADAMTSL2, CFAP144,
FMO2, SLC2A7, TMPRSS6, PROX2, TMEM40, RDH8, TMEM196, TMEM190, RAB36, XKR3, GCSAM, ARMCX5-GPRASP2, FMO1, GOLGA6L10, TBC1D3I, IRF2-DT, IFT70B, CTXND1, CIBAR2, IHO1, UBE2L5, SEPTIN12, GBA1, MATCAP2, NAA80,
ALX1, NGEF, POU2F3, SOAT2, COL6A3, GAPDHS, INO80B, IRF4, VIT, PCDHB10, GABRB2, P2RY6, NDRG1, GPR75, ABCC2, CD96, MSX1, CCDC97, ASIC4, GDF6, OR2D2, LRRC3C, C7orf57, BARX1, MYOT,
C1QTNF2, MC1R, SLAMF6, OVOL3, IL5, SLC6A1, C17orf100, ACTR3C, DAND5, RSPH10B, ABCA10, RGR, ACKR3, LPAR6, IFI16, GHR, LMOD2, HRCT1, SYTL3, SLC28A1, KCNH4, ABCB1, CTXN2, CFAP47, PCDHA13,
LCP2, SLC24A4, AZIN2, GAGE10, KCNK3, FCN3, SPATA32, CCL27, FOXP2, PLA2G4B, NGB, SOWAHD, SCLY, ERICH6, GABRR2, CALHM1, TBC1D10A, KLF5, GSDMA, RABGGTA, OR1B1, RAB40A, AURKC, CLCNKA, ANGPTL4,
GALNT9, NLRP7, CD101, CD3G, TEX29, ZC2HC1B, NRSN1, ITIH4, PCSK1, HRC, SLC10A5, LTBR, KLHL10, NAT1, PLA2G10, GPR150, CPN1, HES4, IGIP, PRH2, OTOP1, FRMPD1, ATP10B, ZNF804A, OR10G3,
ADAM21, ANXA1, ANXA9, IL33, SLA, RBBP8NL, PLCD4, OR4D1, MYL7, OPN1SW, MGP, FAM124B, CENPK, ELMOD1, NYAP1, TWIST2, ARHGAP27, MYO1C, ATP5IF1, JADE1, PIK3R1, DSTN, IFIT3, IKZF5, DYRK1B,
MVK, COX20, FBXO9, ANG, CRIP2, CREG2, CDNF, COL11A1, CSPG5, CYP2B6, ADORA2A, TEX22, UTP3, PUDP, MPV17L2, NUDT5, SLC2A1, FOXO1, FBN3, ITFG2, WDR4, GPX1, SURF6, ZNF768, ATP6V1D,
ALDH1B1, SMIM10L2B, PDE4C, PIGO, AP4B1, CDK9, GAL3ST4, LRRC37A, MMP11, CA13, PRRG2, INPP1, NEK10, KLRB1, INHBA, ANPEP, VWC2, RPL13, IMPDH2, ETAA1, TRAP1, PDCD5, PGAP1, COPZ1, FGF13,
SLC25A42, FAR2, MCM5, EXD3, BRI3, TMTC2, TXNDC15, MISFA, YTHDF3, H1-2, H3C11, ZNF783, RFXAP, SUFU, UQCRH, SHFL, VAV2, LRR1

Decreased expression (135):
MAPK8IP1, GPR18, SKIDA1, SPIN2B, RAMAC, SNAI3, GLYCTK, IKZF1, KMT5C, RNF13, ZNF114, BRAP, PPFIA3, HEMK2, EDEM3, C17orf78, WNK4, GPRASP1, C19orf84, CFAP53, MEOX2, AHSP, TFEB, PPIL6, PTCHD4,
ATXN7L2, FN3K, BMP8B, COL8A1, ADGRE5, BAAT, KIRREL2, SLC4A10, RGPD1, PCDHA4, MDH1B, SLC60A1, ZFP28, PRRT1, BCAN, NXNL2, JAKMIP3, DENND2D, ZNF225, ACP7, HPS6, MGAT2, RBPJL, SMIM10, ECRG4,
CALY, SKAP1, DLEC1, USP30, LY6G5B, ATP6V1G2, MAP6D1, LINC02798, PCDHGC3, IFITM10, CNBD1, RAPGEF6, SYT14, CBLC, DDR2, DCLRE1B, BAHD1, TENT5A, CCKBR, ZNF563, DDIT4L, FAM3A, PUF60, HSPBP1, SEPSECS,
THAP7, CNPY4, BCL2L2, CDAN1, USP51, ZNF219, EFEMP1, XIAP, JDP2, G2E3, SELENOO, ZCRB1, AP2M1, WDFY3, NRP2, EIF5A, SOCS3, ASPHD2, ZDHHC3, ARRDC3, IQSEC3, ZC3H12C, ECM2, CYB561A3, SRFBP1,
AIMP1, CBX1, ERVK3-1, TSPYL1, CPNE9, BSPRY, KCNK17, DIS3, SRSF6, GRIN2A, ENTR1, CIZ1, RIPOR3, SLC35G1, CACNG6, SMIM30, RFLNB, TWSG1, SORBS2, SMC1A, MYO1E, CAMKK1, SP110, ETNK2, ABHD5,
PLXNB1, FCGRT, BCS1L, C19orf33, ARHGEF1, KIRREL3, ZNF432, PPP1R37, TTC17, TPP1
